Organism: Homo sapiens
Source: Enrichr library LINCS L1000 Chem Pert
Set type: genes differentially expressed after treatment with a drug or compound
Resource: https://clue.io/

Up-regulated or higher (66):
PUDP, PGGHG, NOTCH1, OTOF, PKP3, ARID5B, CCKAR, EDA, CAPN10, PPIB, DNAH6, NEU2, EP300, EPB41L1, BIK, FOSL2, CD81, CEP135, COCH, ASB4, CASKIN2, VAV3, IQCH, CALM3, VWA7,
PPID, CALY, API5, PRKAG2, DHX9, APMAP, BCL10, BCKDK, ARID3B, DSG2, ETV2, ARHGEF15, CAPN9, CLN3, WASHC4, CCDC144A, HLTF, FN1, EDEM3, CRISP1, LOXL1, CCND3, AVP, RAP1GAP, ERG28,
MBNL1, PSIP1, POU3F2, AZI2, BAP1, PTPN13, PHGDH, ANKRA2, ANKRD12, ZFAND5, HIGD1B, ADH5, MNAT1, P2RY2, CYP2A6, CRBN

Down-regulated or lower (36):
ARNT2, EIF3H, SH3BP5, ADM, CNOT4, HSPA1A, EPO, AURKA, DAG1, ALX3, AIRE, TIMM9, DSCC1, KAZN, IL1B, ARSJ, LHX1, ASAP3, FAM149B1, EXTL1, HDAC6, CHD9, CHIC2, CDC6, SMNDC1,
CSH1, APP, GRAMD4, CA4, APOC2, TGFBR2, TIAM1, LINC01565, CDH6, ELAVL1, ACAA1

Set: CPC013 HT29 6H-BRD-K50140147-10.0
